RXFP1 knockdown 96h PC3
Homo sapiens, Enrichr library L1000 Kinase and GPCR Perturbations

Set type: genes differentially expressed after knockdown, knockout, mutation or overexpression of the named gene
Resource: https://clue.io/

Up-regulated or higher (300):
TMEM187, TESPA1, CAPN11, BMP1, PNP, CDIP1, HSPB1, H3C8, OTOF, TLL1, COXFA4L2, HOXD12, DDR1-DT, ANGPTL7, MAPK7, CTNNA1, SLC27A3, DMWD, FSCN2, HOXA2, PHLDA3, PMCHL1, ZNF155, ZNF586, LRP2BP,
TNXB, ABL1, BTNL2, UCN, CEACAM4, SLIT1, FBXW4P1, GARNL3, LILRA5, HOXA4, MGC13053, ERLIN2, SLC2A4, DNAI4, IGHG1, TOX4, GRM2, GRIP1, GAST, GNRH2, NEK11, GNAT3, CTAGE11P, SIX2, MAU2,
PRKN, MKRN7P, MTNR1A, PPIL6, KIAA0753, ZBTB7A, OR3A1, PKD1, SMIM2, ELOA2, ALOX12P2, TUBG2, PPP1R37, IFT122, SV2A, OR11A1, PXDN, DGKQ, MYO7B, ZNF157, MRTFA, MC2R, MGAT3, ABCD1, COL6A1,
TEX12, LLGL1, YJU2B, SHC1, AP1S1, E2F2, SOCS2, ASMTL-AS1, XCR1, GTPBP1, RNF126P1, BET1, FAM89B, GRIK3, GLI2, HTR7P1, CLDN9, BCORL1, ZNF79, TUBB7P, ALDH1B1, MAP2K7, GLG1, BLCAP, CD93,
OR2F2, KIR2DS4, CD33, NEU3, ENGASE, P2RY4, COX6A2, RACK1, AANAT, SOCS3, WSCD2, PRKG1, NEBL, DGCR2, ESRRB, APBA2, NUDT7, TP53I11, GRIN2D, PCDHA6, IGKV1-5, KCNH6, RARG, TRPC5, GSDMB,
HCG9, CORO1A, SLC1A7, APBB1, E2F4, KIF25, EPHA5, EDA, SCN9A, MEOX2, SMG7-AS1, HOXC13, KBTBD2, TAFAZZIN, NKX2-5, PLAC4, AFDN, MKRN3, ACSBG1, ZNF668, VDR, CEP41, KCNQ3, TMBIM1, RFX3,
FAM114A1, PINK1, FASTK, ZFP36, COQ8B, TRAPPC6A, LAMA1, MAGEC3, MMS19, TMEM161A, CD80, CAMK2G, KRTAP2-4, PAPOLB, PLCB2, HTR4, HOXD11, GH1, MUC2, P2RX6, SNX1, MICAL2, DRD5, MAP2K5, SYDE1,
PRKCE, GBX1, DOP1B, RAPGEF4, CRYBG2, CYSLTR1, DMPK, H4C7, TOP6BL, TXNIP, ELSPBP1, CACNG1, SZT2, GPR176, SLC4A10, MTSS2, RIPK4, IFNW1, LRRC14, MTMR10, GRM1, MAPKAPK5, NIPBL, ZNF8, EFNA5,
AFF3, STK38, PPY2P, PPP1R2C, AKIRIN1, TRPC3, HSPB3, ARHGAP22, STUB1, RFX1, AVPR2, SOX4, UNC5B, FAM90A1, IL22RA1, HOXA5, VIL1, ZNF440, MGAT1, CYRIB, MAD1L1, CYP46A1, DECR2, HTR1A, HDAC7,
WIZ, LOC100130354, LOC100128640, SLC9A3, NCSTN, MLH3, ALX4, BCL2L13, POFUT2, PAX4, RFX2, COL8A1, PVR, BCKDK, FOXC2, ARHGEF15, CFAP46, SGSM3, TBX6, PTGIR, SHFL, ATXN3L, INTS1, ZNF667, LINC00588,
LOC157562, KRT12, PRAMEF10, SPINT3, DENND4B, CCL2, MGA, LZTS1, S100PBP, LAMTOR2, TLL2, DEPTOR, ZNF771, AVIL, MTMR8, GFRA4, TM4SF5, MED15, SAMD4B, THPO, TCAF1, AGBL3, LOC79015, NRDC, MTHFR,
HS1BP3, FAM162A, POU3F3, GPR12, KRT36, AMBP, UNC45A, PFKFB2, NUBP2, TRAPPC9, NAGK, TRPV5, TAOK2, SOX1, LIN37, HDLBP, AICDA, CBLB, MED25, CCDC87, BMP10, NEUROD2, KIR2DS3, AKAP6, OMP

Down-regulated or lower (300):
MTDH, TCEAL1, OLAH, GPR75, RBMXL2, CEP350, USP49, AKAP8, CADPS, TLK2, SPATA2, PEX12, SMAD6, DHX29, TSC22D2, KRT37, BANF1, JADE1, ASCL1, DDX27, CCDC82, NDC80, MED27, DDB1, GSG1,
HNRNPR, WNT4, COL18A1, ATRAID, SGPP1, MCOLN3, MIA2, CLK4, PISD, RPL32, CCDC86, RABIF, PRMT3, PCNA, H4C6, NAA80, GAA, CD320, PDIA6, IST1, GP6, GUCY1B1, FHL2, C1QL1, FMNL1,
NEUROD6, PHTF1, FOXRED2, DHODH, TRPC1, ODAM, CD8B, CCDC134, MORC3, MRPL3, RNFT1, PHF8, GABRA6, NUP93, SYT2, NTN3, MLEC, HADH, LBR, TRAF2, HAUS5, KIF15, COQ10B, CYP2C9, ASTN1,
RXYLT1, PICALM, RPS20, SERP1, IGSF3, QTRT2, CYCS, ANKS1B, ROPN1B, TOR1AIP1, PLK3, IQCK, CDC25C, UCHL5, ANP32B, LYRM1, AGFG1, PNPO, URB2, DDX52, MTCL2, MAZ, VCP, DNAJC3, TMEM242,
ORC5, APIP, CENPN, EXOSC2, WNT8B, NAV3, SLC17A2, SH3BP5, BRCA1, CTDSPL, SLC35E2A, GMCL1, LSG1, EIF4B, ORC4, CNOT9, PRC1, GPR107, CTNS, CBLIF, ZC3H15, GMEB1, NSUN7, KIF5A, TGFBRAP1,
CACNB2, BECN1, DDX18, SLC4A1AP, LMO4, CAB39, GART, NAV2, C16orf95, NUP188, KRTAP4-7, BORCS8, DICER1, CCDC9, REV1, PPIH, PTPRJ, SLC9A8, TCP11, RABL3, SOS2, PPP2R5A, TIMELESS, EIF2B1, DCAF1,
JPH2, IGKV1D-8, HSP90AA1, TRMT112, KIF20B, TBC1D19, IDE, BAZ2B, PPIG, ENOPH1, AACS, TSN, SLC39A9, RAB28, SNHG20, LTC4S, NOTCH1, POGLUT2, POLA1, RNMT, GTF2F2, CSN3, EXOG, POLR2K, STAM2,
KRT3, LYN, SRSF2, RPIA, ATG3, GLB1L, ATP6V1C1, TUBA8, MS4A3, H4C2, MATR3, CHEK2, DMAC2L, SLC7A6, CNTLN, CXCR3, HS3ST1, SNHG3, GTSE1, KBTBD4, RRP1B, BTD, PIP5K1A, PPM1G, ATXN7,
SSR1, GABRA3, ESF1, CDK4, TSFM, ATF7, BRIP1, HSPA4L, MRPS16, HEXA, CPEB3, RPP30, GIN1, BUB1, MCTP2, C9orf78, PLAAT4, SMARCA2, HSPA8, TRA2B, SCRN3, WDR77, APPL1, TACSTD2, AHCTF1,
NUDT15, TBC1D8, MCM2, CDC123, RPE, CDC45, MYLK, SNRNP27, GNA12, ZMAT5, NCKAP1, KCNV1, NRF1, ITSN2, GNPDA1, UBQLN3, GPR20, RHBDL1, DZIP3, TM2D1, HYAL3, RNF7, PIGC, MIEF1, GDAP2,
CBL, CEP76, ATF7IP, FAM224A, BAD, FANCI, MAN1A2, CNOT1, CYP26B1, NCK1, TRIM37, FUBP1, PER2, NUS1P3, PPP2R3A, DONSON, PITPNB, CHUK, SETD4, PTPN11, PPP2R5D, RFC5, HEXB, SDHB, BAG5,
ANXA3, MYOD1, BFSP2, CA5BP1, SENP5, PPP2R5E, RBBP5, FXN, USP1, EMC1, NUP88, MTIF2, GAGE1, SLC19A1, CLN6, TGIF2, PNMA2, BIRC5, MCM3, CTNNA2, UBXN4, RAB4A, H2AZ1, DDX39A, CELF3
